Gene list: BRD-K69840642_HDAC6 inhibitor ISOX_SKLU1_6.0_h_10.0_um
Species: Homo sapiens
Database: Harmonizome dataset LINCS L1000 CMAP Signatures of Differentially Expressed Genes for Small Molecules
Set type: small molecule perturbation
Association: gene-small molecule associations by differential expression of gene following small molecule perturbation
Measurement: gene expression by L1000 assay

Increased expression (92):
EMP2, HSPB8, MGP, MEGF9, C5AR1, NPC1, JPT1, PSPH, PLCB3, CDKN1A, REEP1, PCOLCE2, NOSIP, RRAGD, NEAT1, ITM2A, PLS1, KCTD12, TNFSF10, IMPA2, CTSV, DSTN, RCAN1, DAB2, GLRX,
RHOB, WDR47, HEBP1, ARHGAP32, BICD2, 1060P11.3, STXBP1, TBPL1, RAD9A, RAP1GAP, VAT1, TRAPPC4, KIF1A, ENOPH1, PLA2G15, ABCG1, PEG10, SKAP2, HSDL2, ELP1, LIMCH1, PTPRE, IER3, NHERF1, ITGA6,
RTN3, CALM1, KCTD5, DHRS2, LTA4H, SEPTIN6, SERPINB9, CASP2, DLK1, SNN, MXRA7, CYBB, DHX29, FOXO4, HECA, CYTH1, OSTF1, LPCAT1, MN1, IDI1, RBP1, SRGN, HMGCS1, INSIG1, HIP1R,
THBS2, ZNF586, EDNRB, TRIM2, GCA, TLE4, MNAT1, IGSF3, PDPK1, PLEKHB1, FLNB, SPTAN1, ALOX5AP, AMFR, RGS16, ELN, FHL1

Decreased expression (81):
- ADI1 (acireductone dioxygenase 1)
- ALDH3A1 (aldehyde dehydrogenase 3 family member A1)
- APOL3 (apolipoprotein L3)
- ARPP19 (cAMP regulated phosphoprotein 19)
- ATF1 (activating transcription factor 1)
- ATF5 (activating transcription factor 5)
- BEX1 (brain expressed X-linked 1)
- BID (BH3 interacting domain death agonist)
- C6orf62 (chromosome 6 open reading frame 62)
- CA12 (carbonic anhydrase 12)
- CAMKK2 (calcium/calmodulin dependent protein kinase kinase 2)
- CBR3 (carbonyl reductase 3)
- CCND1 (cyclin D1)
- CFB (complement factor B)
- COG2 (component of oligomeric golgi complex 2)
- COL4A6 (collagen type IV alpha 6 chain)
- CP (ceruloplasmin)
- CST3 (cystatin C)
- CXCL10 (C-X-C motif chemokine ligand 10)
- CXCL8 (C-X-C motif chemokine ligand 8)
- DCTD (dCMP deaminase)
- EIF4B (eukaryotic translation initiation factor 4B)
- EIF5 (eukaryotic translation initiation factor 5)
- EIF5A (eukaryotic translation initiation factor 5A)
- EPB41L3 (erythrocyte membrane protein band 4.1 like 3)
- ERBB2 (erb-b2 receptor tyrosine kinase 2)
- FOSL1 (FOS like 1, AP-1 transcription factor subunit)
- FOSL2 (FOS like 2, AP-1 transcription factor subunit)
- GALNT7 (polypeptide N-acetylgalactosaminyltransferase 7)
- GPATCH8 (G-patch domain containing 8)
- HERC6 (HECT and RLD domain containing E3 ubiquitin protein ligase family member 6)
- HMGA2 (high mobility group AT-hook 2)
- IDO1 (indoleamine 2,3-dioxygenase 1)
- KYNU (kynureninase)
- LAMC1 (laminin subunit gamma 1)
- LSM5 (LSM5 homolog, U6 small nuclear RNA and mRNA degradation associated)
- MDK (midkine)
- MEPCE (methylphosphate capping enzyme)
- MMP10 (matrix metallopeptidase 10)
- MSLN (mesothelin)
- MSMB (microseminoprotein beta)
- NETO2 (neuropilin and tolloid like 2)
- NPDC1 (neural proliferation, differentiation and control 1)
- NUCKS1 (nuclear casein kinase and cyclin dependent kinase substrate 1)
- PAN2 (poly(A) specific ribonuclease subunit PAN2)
- PAX8 (paired box 8)
- PI3 (peptidase inhibitor 3)
- PLK1 (polo like kinase 1)
- PON2 (paraoxonase 2)
- PSCA (prostate stem cell antigen)
- PSMB10 (proteasome 20S subunit beta 10)
- RARRES1 (retinoic acid receptor responder 1)
- RBM3 (RNA binding motif protein 3)
- RCN1 (reticulocalbin 1)
- RGCC (regulator of cell cycle)
- RPL10 (ribosomal protein L10)
- RPL27A (ribosomal protein L27a)
- RPL37A (ribosomal protein L37a)
- RPL38 (ribosomal protein L38)
- RPS11 (ribosomal protein S11)
- SEC22B (SEC22 homolog B, vesicle trafficking protein)
- SFRP1 (secreted frizzled related protein 1)
- SLC1A3 (solute carrier family 1 member 3)
- SLC7A11 (solute carrier family 7 member 11)
- SMAD4 (SMAD family member 4)
- SOX4 (SRY-box transcription factor 4)
- SRSF7 (serine and arginine rich splicing factor 7)
- STEAP1 (STEAP family member 1)
- SUV39H1 (SUV39H1 histone lysine methyltransferase)
- TCERG1 (transcription elongation regulator 1)
- TCIM (transcriptional and immune response regulator)
- TFF1 (trefoil factor 1)
- TLCD3A (TLC domain containing 3A)
- TLK1 (tousled like kinase 1)
- TM9SF3 (transmembrane 9 superfamily member 3)
- TSC22D1 (TSC22 domain family member 1)
- USE1 (unconventional SNARE in the ER 1)
- WNT5A (Wnt family member 5A)
- YWHAE (tyrosine 3-monooxygenase/tryptophan 5-monooxygenase activation protein epsilon)
- ZFP36L2 (ZFP36 like 2 zinc finger CCCH-type)
- ZHX2 (zinc fingers and homeoboxes 2)
